# Crizotinib (hydrochloride)_NCI-H2347

Organism: Homo sapiens
Source: Harmonizome dataset Tahoe Therapeutics Tahoe 100M Perturbation Atlas
Set type: drug perturbation
Association: gene-drug perturbation associations by differential expression of gene following drug perturbation
Measurement: gene expression by RNA-seq

Crizotinib (hydrochloride) perturbation in NCI-H2347 cell line (Tahoe Therapeutics)

Increased expression (100):
FN1, HNRNPA1, HSPA5, PABPC1, MYH9, HSP90AB1, NPM1, PPP1R15A, BHLHE40, HSP90B1, HNRNPA2B1, CANX, NAMPT, MAL2, FLNA, APLP2, KRT18, HSPA8, KDM3A, ASPH, TSC22D2, HMGB2, CALR, TACSTD2, SPTBN1,
ARRDC3, CTNNB1, LAMC2, EEF2, RPL4, PLEC, RAD21, DDX3X, MYO5B, SMG7, FXR1, IRF6, G0S2, EEF1G, TNIP1, MSMO1, RPL7, RPL14, LDHA, BNIP3L, DCBLD2, PDIA4, FAM13A, YTHDC1, TOP2A,
RYBP, TFG, APP, NFKBIA, RAD23B, EZR, PSMD2, CCNL1, NUP58, RPS4X, RAP2B, EIF4G1, PCBP2, HNRNPU, MARCHF6, ABTB2, TRA2B, DYRK1A, BTAF1, SPAG5, ERO1A, SUPT5H, VEGFA, PLAU, GARS1,
DHX9, HILPDA, ANXA1, HNRNPR, ERRFI1, RPL3, DDIT4, HYCC1, MSN, USP3, ELF3, PAPOLA, ZNF292, PTP4A2, DNAJC5, EIF4B, SQLE, RLF, PRPF38B, RNF145, EMP1, ANXA11, NUMA1, CYP51A1, SNX9

Decreased expression (100):
- GAPDH (glyceraldehyde-3-phosphate dehydrogenase)
- ACTG1 (actin gamma 1)
- TMSB10 (thymosin beta 10)
- ITGA2 (integrin subunit alpha 2)
- LPP (LIM domain containing preferred translocation partner in lipoma)
- FTL (ferritin light chain)
- PTMA (prothymosin alpha)
- RPL35A (ribosomal protein L35a)
- IFI27 (interferon alpha inducible protein 27)
- LIMCH1 (LIM and calponin homology domains 1)
- POTEF (POTE ankyrin domain family member F)
- FBXO32 (F-box protein 32)
- EXT1 (exostosin glycosyltransferase 1)
- ISG15 (ISG15 ubiquitin like modifier)
- SAMD4A (sterile alpha motif domain containing 4A)
- IFI6 (interferon alpha inducible protein 6)
- RPLP1 (ribosomal protein lateral stalk subunit P1)
- S100A10 (S100 calcium binding protein A10)
- SOX4 (SRY-box transcription factor 4)
- RPL34 (ribosomal protein L34)
- HLA-B (major histocompatibility complex, class I, B)
- S100A6 (S100 calcium binding protein A6)
- WSB1 (WD repeat and SOCS box containing 1)
- IFI16 (interferon gamma inducible protein 16)
- PARP14 (poly(ADP-ribose) polymerase family member 14)
- RPLP2 (ribosomal protein lateral stalk subunit P2)
- ZFP36L1 (ZFP36 like 1 zinc finger CCCH-type)
- EIF1 (eukaryotic translation initiation factor 1)
- ZBTB20 (zinc finger and BTB domain containing 20)
- ERBIN (erbb2 interacting protein)
- S100A9 (S100 calcium binding protein A9)
- RPS29 (ribosomal protein S29)
- TPT1 (tumor protein, translationally-controlled 1)
- CD2AP (CD2 associated protein)
- P4HA1 (prolyl 4-hydroxylase subunit alpha 1)
- HSP90AA1 (heat shock protein 90 alpha family class A member 1)
- RPS13 (ribosomal protein S13)
- MT2A (metallothionein 2A)
- RPL8 (ribosomal protein L8)
- TRIO (trio Rho guanine nucleotide exchange factor)
- IFITM3 (interferon induced transmembrane protein 3)
- RPS19 (ribosomal protein S19)
- MDK (midkine)
- ZSWIM6 (zinc finger SWIM-type containing 6)
- MAP1B (microtubule associated protein 1B)
- NPEPPS (aminopeptidase puromycin sensitive)
- IFITM1 (interferon induced transmembrane protein 1)
- TANC2 (tetratricopeptide repeat, ankyrin repeat and coiled-coil containing 2)
- CSTB (cystatin B)
- EFNA5 (ephrin A5)
- RPS6 (ribosomal protein S6)
- RPS23 (ribosomal protein S23)
- RPS21 (ribosomal protein S21)
- RPS8 (ribosomal protein S8)
- AP3B1 (adaptor related protein complex 3 subunit beta 1)
- HSPB1 (heat shock protein family B (small) member 1)
- LY6E (lymphocyte antigen 6 family member E)
- NF1 (neurofibromin 1)
- MX2 (MX dynamin like GTPase 2)
- NDRG1 (N-myc downstream regulated 1)
- RALGPS2 (Ral GEF with PH domain and SH3 binding motif 2)
- CCND1 (cyclin D1)
- MAP4 (microtubule associated protein 4)
- HLA-A (major histocompatibility complex, class I, A)
- MYO1E (myosin IE)
- DDX60L (DExD/H-box 60 like)
- TMEM165 (transmembrane protein 165)
- TM4SF1 (transmembrane 4 L six family member 1)
- KRT7 (keratin 7)
- TPM4 (tropomyosin 4)
- RAD51B (RAD51 paralog B)
- RNF213 (ring finger protein 213)
- RBM47 (RNA binding motif protein 47)
- MAP3K13 (mitogen-activated protein kinase kinase kinase 13)
- MAML2 (mastermind like transcriptional coactivator 2)
- RPL9 (ribosomal protein L9)
- ARID4B (AT-rich interaction domain 4B)
- KMT2C (lysine methyltransferase 2C)
- RPL28 (ribosomal protein L28)
- GBE1 (1,4-alpha-glucan branching enzyme 1)
- SERPINB1 (serpin family B member 1)
- RPL32 (ribosomal protein L32)
- RPS15 (ribosomal protein S15)
- DDX60 (DExD/H-box helicase 60)
- RASAL2 (RAS protein activator like 2)
- ABCA1 (ATP binding cassette subfamily A member 1)
- TXNIP (thioredoxin interacting protein)
- FRMD5 (FERM domain containing 5)
- RAI14 (retinoic acid induced 14)
- FUT8 (fucosyltransferase 8)
- GOLGB1 (golgin B1)
- SH3KBP1 (SH3 domain containing kinase binding protein 1)
- RBM25 (RNA binding motif protein 25)
- SPATS2L (spermatogenesis associated serine rich 2 like)
- SNX6 (sorting nexin 6)
- PLEKHA5 (pleckstrin homology domain containing A5)
- IFIH1 (interferon induced with helicase C domain 1)
- AHNAK (AHNAK nucleoprotein)
- BPTF (bromodomain PHD finger transcription factor)
- RPL31 (ribosomal protein L31)
